Gene list: GSE134431 Skin-UlcerHeal Hs DiabeticFoot
Species: Homo sapiens
Database: Enrichr library Diabetes Perturbations GEO 2022
Study: GSE134431
Set type: genes differentially expressed in disease samples or models against controls
Resource: https://appyters.maayanlab.cloud/#/Gene_Expression_T2D_Signatures

Up-regulated or higher (213):
ABCC8, ADCY8, ADH1B, ADIPOQ, ANGPTL5, ANKFN1, ANKRD33B, AOX1, APOD, ARSF, ATP13A5, ATP6V0A4, ATP6V1B1, BCAN, BRSK2, BTC, C3, C6, C7, CADM2, CCER2, CCL19, CCL27, CD207, CDHR1,
CELF6, CES1, CFD, CGNL1, CHAD, CHL1, CHRDL1, CHRM1, CHRM3, CHRND, CIDEC, CILP, CLCNKA, CLDN10, CLDN3, CLDN8, CLEC2A, CLEC4F, CLSTN2, CLU, CLVS2, CNTN3, COL25A1, COL6A5, COL6A6,
CRACR2B, CRHR1, CYP1A1, CYP4B1, CYP4F12, CYP4Z1, DACT2, DAZ1, DCD, DCT, DIO3, EDN3, ELF5, ENHO, ENTHD1, ERBB4, ESRRG, EXTL1, FCGBP, FEZF2, FGFBP2, FLG2, FOXA1, FOXI1, FOXJ1,
FREM1, GALNT8, GDF10, GFRA1, GJB1, GOLGA6A, GPD1, GPR12, GPR27, GRIA2, GRIFIN, GSTA3, GSTM5, HAND2, HMCN2, HMGCS2, HPSE2, HS3ST4, HS6ST3, IGFALS, IGSF10, KCNK5, KIF1A, KRT1, KRT10,
KRT15, KRT2, KRT39, KRT7, KRT72, KRT73, KRT77, KRTAP3-1, KY, LAMB4, LCE5A, LCNL1, LRIT2, LRRC26, LTF, LVRN, LY75-CD302, LYPD2, MAPK4, MCCD1, MELTF, MGAM2, MPPED1, MROH5, MUC4,
MYBPC1, MYEOV, MYH14, MYOC, NPY1R, NR3C2, NRG2, OCA2, PADI2, PCLO, PCOLCE2, PHYHIP, PI16, PIP, PLA2G2A, PLIN1, PLIN4, PLP1, PMEL, PNPLA7, PPP1R1B, PRB1, PRB2, PRG2, PRG4,
PRR15L, PSORS1C2, PTGIS, PTPRT, RBP4, RERGL, RIMS1, RIMS4, ROPN1B, SAA1, SAPCD1, SCGB1D2, SCGB2A2, SCN7A, SERPINA12, SERPINA3, SERPINA5, SLC13A2, SLC26A5, SLC9A2, SOX10, SP8, SPDEF, SPHKAP, SPTBN4,
STAC2, STPG3, SVEP1, SYN2, TBC1D3, TENM1, TFAP2B, TG, THBS4, TMEM132C, TMEM72, TMPRSS2, TNNC1, TNXB, TRPM1, TRPV6, TSPAN8, TYRP1, UBQLN3, UGT1A3, UGT3A2, USP17L11, USP17L2, USP17L4, VEGFD,
VIT, VWDE, WFDC13, WFDC3, WIF1, WNK2, WNT11, XPNPEP2, YBX2, ZBTB16, ZG16B, ZIC4, ZNF536
